Secobarbital-70 mg/kg in Water-Rat-Liver-5d
Rattus norvegicus, Enrichr library DrugMatrix

Set type: genes differentially expressed in rat or human cells and tissues after a compound
Resource: https://ntp.niehs.nih.gov/drugmatrix/

Up-regulated or higher (300):
Stat2, Psmb7, Fn3k, Proc, Stbd1, Cmc1, Gstt3, Mrpl43, Fmo1, Tmem214, Hsd3b7, Slc25a10, Aldh6a1, Crym, Emc10, Kdelr1, Mrps12, Fkbp11, Spcs3, Serping1, Scp2, Rarres2, Itpa, Sdhb, Dync1li2,
Dnajc15, Tarbp2, Dgat2, Atp5mc1, Akr1a1, Haao, Mrpl9, Gmppa, Bola1, Cog2, Cisd1, Plbd2, Cela1, Psmc4, Sar1b, Hp, Pitpnb, Ftcd, Rnaset2, Cyp2e1, Psmc2, Psmd5, Aopep, Nupr1, Washc3,
Psmb3, CES5, Rpl23, Trir, Nop53, Cyp7a1, Psma4, Cdh17, Eef1b2, Oaf, Hexa, Decr1, Mpst, Tmem147, LOC679725, Arid5a, Eif3g, Cops9, Echdc2, Cope, Apcs, Mbl1, Snrnp27, Ssna1, HSD3B,
Chchd3, Pxmp2, Ak3, Akr7a3, LOC364802, Fndc3a, Dus1l, Fabp7, Anapc11, Naxe, Mtarc1, Diaph1, Kgd4, Grpel1, Atp6v1c1, Ttc19, Comt, Asgr2, Naxd, Serpina11, Eif5, Pmpca, Eef2, Phb2, Churc1,
Rbp1, Cisd3, Sptlc1, Selenow, Dusp11, RGD1564906, Psmd2, Fmo5, Nrbp2, Bri3, Tmed10, Ugp2, Gadd45gip1, Gucy1b2, Wfdc2, Rexo2, Ttc1, C13h1orf115, Col18a1, Stat3, Cpn1, Rhog, Cox14, Furin, Tmem256,
Prkd3, Yipf1, Pold4, Cpb2, Herpud1, Trim28, Stag1, Mrpl28, Ctdsp1, Mrps35, Pacsin3, Eif2s1, Txn1, Stard10, Fmc1, Med25, Lias, Atp6v0b, Ctsf, Sephs2, Trappc1, Kptn, Apoa2, Rnd2, C5h1orf50,
Pfdn1, Rpl10a, Slc22a18, Gclm, Gcgr, Msrb1, Rps11, Mtarc2, Tmem176a, Fahd2a, Ccs, Ldhd, Trappc5, Mpp1, Cdc50a, Plcg1, Nudt16l1, Rps15, Babam2, Isoc2b, Aldh3a2, Mrpl52, Dhrs11, Asgr1, Hao2,
Rpsa, Comtd1, Atp5f1d, Ssc4d, Emc3, Mrps33, Ndufb8, Grhpr, Cops4, Cavin3, Tmem223, Usp3, Rab17, Lman1, Pop5, Ndufa5, Khk, Erlin1, Adh4, Cd14, Abtb1, Cpt1a, Cdipt, Mrpl32, Ung,
Cyp2c6, Rps20, Ubxn6, Mrpl30, Glyatl2, Hddc3, As3mt, Cox7a2l, Cxcl12, Bnip3l, Rab29, Mrps23, Ankrd46, Abcb6, Gnmt, Tcp1, Cnot10, Gch1, Sars1, Macrod1, Etf1, Atp5f1c, Mgat4b, Hsd17b2, Acox2,
Dohh, Cldn3, Rrp7a, Tst, Rps6, Polr2i, Dnpep, Rbks, Psmb4, Retsat, Ip6k1, Map2k5, Upb1, Csad, Rpl10, Jade1, Uxt, Rcl1, Samm50, Ppcs, Cnppd1, Tmem205, Mat2b, Qprt, LOC682217,
Adprs, Pbld1, Tbca, C18h18orf32, Dhrs3, Pgap6, Popdc2, Ndufa10l1, Nsun2, Acadvl, Nob1, Dcxr, Thap3, Urah, Mrpl16, Urod, Gamt, Ctnnbl1, Pgls, Tsen34, Ppie, Rpl12, Abcc6, Vps25, Ifrd2,
Isyna1, Amigo3, Mrps11, Lamtor2, Ndufs7, Exosc5, Depp1, Use1, Serpina3m, Uqcc2, Rps19, Pemt, Nptxr, Ubl4a, Lrp1, Mvk, Rab11a, Serf2, Abcb11, Slco2b1, Dhrs1, Clu, Zdhhc16, Cdv3l1, Ubl3

Down-regulated or lower (300):
Sult1e1, Gc, Mpc1, Med1, Kmt2b, Acsl3, Acads, Dstn, Ahcy, Gstm1, Gsta3, Hadh, Slc38a2, Amfr, Mdh2, Selenop, Ppa1, Irf2bpl, Ctss, Eci3, Pigr, Cycs, Slc25a25, Nlgn2, Gck, Ehhadh,
Cyp3a18, G0s2, Kynu, Tubb5, LOC685548, Baat, Atp5mc3, Znrf1, Tpt1, Pdia3, Bmal1, LOC120102456, Crot, Cdc42, Ppp1r3c, Adtrp, Pah, Btg2, Hacl1, Ephx2, Atp1b1, Pck1, Smim14, Pdia5, Insig2,
Anpep, Chst10, Lypla1, Tuba1b, Gadd45a, Tagln2, SULT1C1, Pecr, Ces1c, Mrpl27, Acsl4, Fbp1, Lipc, Bsg, Jun, Carhsp1, Bkgd, Spon2, Prdx1, Lcat, Onecut1, Hnrnpk, Ibsp, Fcna, Serpina3c,
Cyp3a23-3a1, Gda, Mrfap1, Hspa8, Hrg, Rps10, Acsm2, Idi1, Lurap1l, C1qa, Akr1c14, Tsc22d1, Rbis, Net1, Dhtkd1, Ube2b, Bach1, Mif, Ldhal1, C4bpa, C1qb, Tfrc, Sub1, RGD1565157, Rnls,
Serpina3n, Mst1, Hspa5, Tubb4b, Ccdc126, Rpl29, Lgalsl, Hhex, Slc16a1, P4hb, Rheb, Pabir1, Chka, Grn, Tmem14c, Mvd, Cept1, Cp, Rps8, Ugt2b15, RGD1309362, Flna, Pgrmc2, Apoc1, Gsta2,
Otc, Lyve1, Acta2, Inmt, Aif1, Phlda3, Zfp36l1, Sc5d, Ang, Nrep, Rps17, Icam1, Atp5mc2, Psmd6, Adh1c, Fabp1, Trak1, Alb, Tmed2, Gdi2, Hsd17b6, Hspe1, Lamp1, Nr1h4, RGD1565889,
Dram2, Apoa5, Rbbp7, Ugdh, Pgrmc1, Sumo3, Csrp1, Rnf8, Ldha, Spp2, Pmvk, Cox7b, Fads1, Atp5f1a, Ammecr1l, Gbe1, Kdelr2, Pdia4, Cd63, Ctsc, Manf, Itih4, Txnip, Gckr, Smpd1,
Alas2, Cox5a, Pkdcc, Ivd, Vps29, Sert1, Foxa2, Pts, Rps3a, Hprt1, Itih3, G6pc1, Araf, Tgm2, Apoe, Stt3b, Rpl6, Sigmar1, Shmt2, Mrpl41, Arf4, Kmo, Acox1, Orm1, Mgat3,
RGD1561181, Ccl6, Sult2a1, Rnase4, Rab38, Son, C3, Plg, Ddc, Slc25a30, Glod5, Pon1, Nop9, Ccdc47, Ephx1, Cyp2c11, Srd5a1, Srsf5, Gnpnat1, Tsku, Stac3, Helz2, Slc34a2, Uqcrh, Clpx,
Calm2, Tm4sf4, Atp5pb, Oas1k, Acadm, Papss2, Kcna2, Prph, Selenof, Copz1, Atp6ap2, Fetub, Tram1, Chkb, Echs1, Marchf6, Cdkn1a, Napa, Htra1, Clec4f, Sult1a1, Mocs1, Ran, Acsl1, Slc27a2,
Enpep, Osgin1, Cyp51, Swi5, Psmb10, LOC120101643, Ei24, Lamp2, Ier2, Pgk1, Adora3, Serp1, Nsdhl, Rida, Cth, Pnrc1, Slc2a2, Dpyd, Ca3, Mgst1, Pccb, Ubqln1, Gjb1, Uqcrc2, Maob,
Sparc, Hmga2, Cltc, Snw1, Akr1d1, Nipsnap1, Rpl32, LOC366772, Nme1, Crem, Igfbp3, Mal2, Slc10a1, Canx, Avpr1a, Fgb, Cyp2c22, Nudt4, Cyb5a, Sod1, Litaf, Smad5, Hacd2, Erp29
